Organism: Homo sapiens
Source: Harmonizome dataset LINCS L1000 CMAP Signatures of Differentially Expressed Genes for Small Molecules
Set type: small molecule perturbation
Association: gene-small molecule associations by differential expression of gene following small molecule perturbation
Measurement: gene expression by L1000 assay

Increased expression (7):
- 1060P11.3
- ACTB (actin beta)
- CARS1 (cysteinyl-tRNA synthetase 1)
- HERPUD1 (homocysteine inducible ER protein with ubiquitin like domain 1)
- KLF4 (KLF transcription factor 4)
- PLCB3 (phospholipase C beta 3)
- TRIB3 (tribbles pseudokinase 3)

Decreased expression (4):
- KRT19 (keratin 19)
- NID2 (nidogen 2)
- SERPINA1 (serpin family A member 1)
- CYP4B1 (cytochrome P450 family 4 subfamily B member 1)

Gene set: BRD-K88544581_CI 976_A375_6.0_h_80.0_um
